Phenylephrine (hydrochloride)_NCI-H661
Homo sapiens, Harmonizome dataset Tahoe Therapeutics Tahoe 100M Perturbation Atlas

Phenylephrine (hydrochloride) perturbation in NCI-H661 cell line (Tahoe Therapeutics)

Set type: drug perturbation
Association: gene-drug perturbation associations by differential expression of gene following drug perturbation
Measurement: gene expression by RNA-seq

Increased expression (100):
NFKBIA, PDIA6, ZNF292, FAM168A, COL3A1, NCKAP1, ADGRV1, ANXA5, SEMA3E, RIOK3, MLLT10, ARL5B, NPM1, PTPN13, PPP1R12A, SSBP2, SERINC3, POSTN, PRKDC, DENND4C, FN1, GALNT1, MEMO1, HNRNPH3, SPAG9,
RAB1A, PPP4R2, RBM33, IL6ST, KLF10, ZDBF2, DDHD2, UBA2, SPTBN1, DNAJC10, PPP4R1, HMGCS1, MED13L, GNA13, HDAC9, AHNAK, IPO7, PICALM, YAP1, RREB1, RPRD2, SDAD1, GAB2, SUB1, NRIP1,
BDP1, HLTF, RPS7, KPNA4, WDR43, SSRP1, MB21D2, PLPP6, SGPP1, EFNA5, RUFY2, CNIH1, UBXN7, RRN3, CREBZF, LPIN2, AGO3, SIRT1, KIAA1328, TAOK3, RHOH, TARS1, OSBPL1A, CAPZA2, SRSF2,
N4BP2, PTP4A2, ZNHIT6, RALA, BPNT2, MCFD2, ENTREP1, TIMELESS, NRXN1, TRAM1, VPS54, DYNC1LI1, TENM2, SETD5, PTK2, CHORDC1, LRRFIP2, COBLL1, EGFR, TGFB1, NR6A1, FOXG1, PPIA, WIPF2, SPIRE1

Decreased expression (100):
VIM, IMMP2L, HSP90AA1, COL11A1, TMSB10, CDH10, NUCKS1, ACTG1, HSP90AB1, NIPBL, ROBO1, RPS6, PCDH9, ITGAV, GNAS, PCLO, HSPD1, RPLP1, RALGAPA1, GOLGA4, GAPDH, RPS8, RPS16, RPL11, RBMS3,
METAP2, TMSB4X, COL5A2, FOXP2, TENM3, PLPP1, UACA, ERBB4, BACH2, MEIS2, CDH6, LRRC4C, MARCKS, RPL35A, HS3ST5, TRPS1, EIF5B, YWHAB, NEBL, HCN1, YBX1, THBS1, CNRIP1, PHIP, CDH19,
MYL12B, ANKRD12, TJP1, ZC3H13, CENPF, NRG1, RPL37, SNX6, BBX, SEC31A, NOP58, NCOR1, RPL19, OSBPL10, PDE4D, RPS21, ZFAND3, SYT1, WDR70, TPR, ADAM9, ANKRD17, RLF, HSP90B1, HNRNPH1,
IARS1, RPS12, ACBD3, TRIP12, DEK, USP9X, ANXA1, ANKRD33B, ARF1, SLC5A3, FAM171B, POLR2A, POU3F2, TOP1, HMGB1, PFN1, B4GALT5, ANXA2, RPL17-C18orf32, TPT1, SLC16A1, AKAP12, PSMA7, NF1, DPYD
